# NNT

Organism: Homo sapiens
Source: Harmonizome dataset LINCS L1000 CMAP CRISPR Knockout Consensus Signatures
Set type: gene perturbation
Association: gene-gene associations by differential expression of gene A following perturbation of gene B
Measurement: gene expression by L1000 assay

nicotinamide nucleotide transhydrogenase. This gene encodes an integral protein of the inner mitochondrial membrane. The enzyme couples hydride transfer between NAD(H) and NADP(+) to proton translocation across the inner mitochondrial membrane. Under most physiological conditions, the enzyme uses energy from the mitochondrial proton gradient to produce high concentrations of NADPH. The resulting NADPH is used for biosynthesis and in free radical detoxification. Two alternatively spliced variants, encoding the same protein, have been found for this gene. [provided by RefSeq, Jul 2008] (NCBI Entrez Gene Database, 23530)

Increased expression (250):
XIC, TUBB2A, DHRS2, GPM6B, COG7, AKR1B10, ALOX5, ALOX5AP, SLC2A5, ABHD4, TUBB2B, PEG10, S100A7, CD74, IFI27, TNFRSF21, SMAD3, SIRT3, TACSTD2, BPHL, TCN1, FCGBP, LTF, MATN2, SORD,
MMP1, LCN2, CSRP2, TARP, JCHAIN, RHOB, TUBB6, COCH, TNFSF10, GAPDH, WWC1, S100A9, CD93, PTN, SOBP, PCOLCE2, LAPTM4B, IFI44L, OLFM4, MX2, HPGD, CSTA, MT1X, RNASET2, ACP3,
MX1, SYNPO, SPARC, OXTR, COL4A5, WT1, PI3, FANCA, HILPDA, TXNDC9, PDZK1IP1, GPRC5A, CROT, CASP10, FGF1, ANXA6, MSMB, CXCL13, IRF7, CRABP2, SLPI, GJA1, AHNAK2, RIN3, NLRP2,
STK10, SRPX, B4GALT5, KLK6, CCNF, NPIPB3, HERC5, NQO1, RNF167, IFIT1, AFF1, MSMO1, PEBP1, NR2F6, FAM107A, MAP4K4, DENND2B, ACSF2, PLIN2, ACP6, S100A11, TYRP1, CFI, FMO1, KLK8,
BBOX1, NEBL, ISG15, INAVA, CAMK2N1, CDH6, SPINK1, RHOC, PLP1, ACLY, SELE, LMCD1, MDH2, ALDH5A1, BIRC3, LAGE3, PIK3CD, NES, MSRB1, ENTPD1, KRT14, RIGI, TGFBR3, ECI2, CRABP1,
RSAD2, LAPTM5, TP53I3, AKAP12, SEMA5A, FAR2, SLC16A4, SMCO4, HOMER1, GPR65, MYL1, STYXL1, IDH1, FTO, DHRS7, NQO2, UCHL1, PLIN3, CREG1, MYH10, IFI44, TCAF1, OAS1, CX3CR1, P3H4,
FABP5, BMP4, FXYD5, BDH2, ZFP36L2, MT1HL1, CRELD2, ACTA2, LAMC2, KYNU, TCEAL2, MUC5AC, NCF4, AQP3, HLA-DQA1, SCPEP1, HLA-DRB1, ZIC1, PTHLH, RELB, GRN, DNAJC12, MXRA5, TIGAR, PTPRZ1,
BCL2A1, SP110, OAS3, IFIT3, ZNF573, MCAM, PLTP, RORA, PCSK1N, FYCO1, PWP1, UBFD1, HSPA2, ADAR, QPRT, HMGCS1, GPR137B, OAS2, ARHGEF3, TSLIG3A, DUOX2, CRYBG1, KCNJ16, NTRK2, CKAP4,
CXCL14, LPAR6, KRT13, CEP15, BHLHE41, TFAP2C, CYP24A1, KRT1, SAT1, IL2RG, SYNM, PUF60, RRBP1, PLAT, C1QL1, GATAD1, MEIS1, BMERB1, CHI3L2, PDLIM1, GNG7, IL2RA, MYO5A, RASSF2, WWTR1,
CLEC2B, RPN2, FOSL1, IFITM2, CNTN1, MMP7, TRMT2B, GSTP1, ISG20, DLG5, VNN1, SPATA20, CLTB, POLR3G, GFAP, ABCG2, LINC00623, CORO1A, LGALS1, GREB1, USP18, TM4SF1, IFI6, RNF144A, CDH3

Decreased expression (250):
RPS4Y1, NNT, LGR5, PCP4, SLIT2, SLC38A1, CNPY3, POSTN, CRLF1, TFF3, ACKR3, SH3BP4, CA2, SCD5, SLC38A2, CD1E, ALDH1A1, LUM, INSIG1, CDC20, ADH1B, CMAHP, DNAJA3, MAP7, CCDC92,
KDM5D, MAN2A1, KRT19, ITGA6, TOX3, RNH1, CAB39, NUPR1, CEACAM6, PDE2A, MT1M, RETREG1, MRPS30, NEAT1, CD1B, DLG1, ANPEP, FABP4, MFAP5, CHAC1, SGK1, TSPYL5, GET1, MELK, TIMP3,
NPM3, IRS1, G0S2, HSD17B2, DCPH1, HMGB2, SUB1, PHACTR2, CASP2, NRGN, ID2, TMEM70, BTBD3, EIF1AY, ZMIZ1, NINJ2, C4BPA, PBK, FBXO21, CNOT7, ZBTB35, ABCG1, SERPINF1, H1-0, CXCR4,
GNA11, FZD6, CAPZA2, REEP1, SKIC2, DSE, CXCL9, SLBP, RPA3, STMN2, SST, SOCS1, OXCT1, C4BPB, GAS1, KIF20A, TMEM260, FMO3, GLUL, SLC26A2, NEK2, UBE2S, WSB1, CALCA, COMP,
EPS8, ZBTB18, LYZ, MDFIC, CCL19, ATF1, CEP55, HOXC6, SMYD2, CTSZ, TLK2, PENK, CPM, ADGRG2, PTPN3, TCERG1, TSC22D2, NPTX1, BAMBI, DOCK9, IL1R1, NDUFB6, GREM1, CEACAM5, ITPR3,
EPS15, EXPH5, ALDH1A2, BTF3P11, CCNL2, PID1, DPY19L2P2, ANXA4, RND3, ECT2, GOLPH3, DNAJC15, ARGLU1, MED13, GNG11, HNRNPH3, FAM13A, CD200, STC2, SDHB, TMSB15A, PTGER3, LEPR, GRB14, TARDBP,
ENPP2, ISL1, FGF13, SLC35D1, TXNIP, ADAMDEC1, ATP8A1, REC8, ZSCAN18, GPSM2, IPO5, SSX2IP, GAS6, NPR3, INPP5A, TBL1XR1, TFRC, SCGB1D2, MAD2L1, THAP12, EDRF1, PRC1, MMP12, SRSF10, RBM3,
PKIA, EPHB6, SIPA1L1, CEL, TPD52L1, GMCL1, PDE1A, CDS1, DYNLL1, PDGFA, PLIN1, ALDH2, CFTR, MBOAT7, PAX6, DUSP1, SDC2, TGFBI, TMT1A, NUDT11, PLPP3, SPIN1, GSE1, AVL9, GBE1,
ARMC1, CD55, TAGLN3, PTS, MRPL12, LOX, H2AZ2, SERP1, SLC29A1, PLA2G7, MACROH2A1, IMPA2, SELENOT, AGAP1, HMGB3, MED1, KRAS, GCK, SIAH2, HNRNPR, DEPDC1, SH3BGRL, CTTN, CREB1, XYLT1,
SCAF11, TMEM126B, CREBZF, FTH1, RPS6KA5, GTF2A2, BCL11B, POLE2, SOX11, HDAC4, NUDT1, ERBIN, PSD3, PRDX2, RACGAP1, TMPO, FGL2, SLC19A2, RTN4, DCLK1, H1-2, CCNG2, ING3, SPP2, CYP2E1

Link: https://ncbi.nlm.nih.gov/gene/23530
